# K562 TOZASERTIB 10NM 24H

Organism: Homo sapiens
Source: Enrichr library Sciplex Drug Perturbation Signatures 2025
Set type: genes differentially expressed after treatment with a drug or compound
Resource: https://jaspar.elixir.no/

Up-regulated or higher (498):
ABCA3 ABL1 ACSM3 ACTN4 ADD1 ADNP AFF1 AFG2A AGAP1 AGO1 AGO3 AGPS AIMP2 AKAP8 AKAP8L ANAPC4 ANKIB1 ANKRD26 ANKRD28 AP3B1 APOE APPBP2 ARB2A ARHGAP11B ARHGEF2
ARID2 ARPC5L ASXL1 ATE1 ATG10 ATP2C1 ATP6V0B ATRX ATXN2 B4GALT1 BABAM2 BAZ2B BCL2L1 BCL2L13 BICD1 BIRC6 BMP2K BMPR2 BPTF BRINP3 BRWD1 BTBD1 BTBD9 BTF3L4 BUB1
CA8 CAPN15 CBFB CC2D1A CCAR1 CCDC18 CCDC32 CCNI CCT3 CD2AP CD53 CD63 CDK13 CDK6 CDT1 CENPE CENPF CEP192 CFDP1 CHD9 CKAP5 CLASP1 CLOCK CLTCL1 CNOT4
CNST COA1 COG4 COG5 COMMD10 COP1 COPA COPG2 CPEB3 CPED1 CPQ CRADD CRLF3 CRPPA CTBP2 CTCF CUX1 DCAF10 DCAF6 DCTN4 DENND5A DFFA DHRS3 DIS3 DLAT
DLG1 DNAJC7 DNPEP DOCK2 DOCK9 DPH6 DUSP10 EEF1A1 EEF2 EEF2K EEIG2 EFL1 EIF3B EIF4G1 EMSY ENPP3 ENSA EPB41 EPC1 EPS15 ESCO1 ESRRB EXOC4 EXOC6 EZR
FAF2 FAM133B FAM13B FAM184A FAM20B FBXL17 FBXL18 FBXO42 FKTN FNBP1 FNDC3B FOXP1 FRYL FYCO1 GAB2 GABRG3 GALK2 GATA2 GATD1 GCN1 GDI2 GDNF GLYAT GNA11 GOLPH3
GORASP2 GRB2 GSR GTF2B GTF2H1 H2AC6 H3-3B HAT1 HBS1L HECTD4 HELLS HERC1 HIC2 HIPK2 HMBS HMMR HNRNPC HNRNPD HSDL2 HSF1 HSPA8 HYCC2 IARS1 IGF2BP1 IGF2BP3
IL6ST INPP5B INTS1 IPO9 IQSEC1 ITGB1 JAK1 JMJD1C KANSL1 KCNAB2 KCNQ5 KDM4C KDM5B KEL KHSRP KIAA0232 KIF13A KIF18A KIF18B KIF20B KLHDC10 KLHL8 KMT2A KMT2D KNL1
KPNA6 LARP1 LATS1 LEPROT LMNB1 LONP2 LRBA LRRC8A MACROD1 MACROH2A1 MAGI3 MAP4 MARCHF8 MAU2 MBNL1 MBTD1 MCM6 MECP2 MED13 MEIOB MINDY3 MKRN3 MRPL40 MRPS18B MRPS27
MRPS35 MSI2 MSL1 MTCL2 MTHFD1L MTHFR MYH10 MYL12A MYO16 NAA16 NCAM2 NCAPG2 NCKAP1 NCOA1 NCOA6 NDFIP1 NDUFAB1 NDUFS1 NDUFS5 NDUFV3 NEDD4 NEDD4L NEK7 NF1 NFAT5
NLK NMT2 NMU NONO NPR2 NSD1 NSD2 NSMAF NT5C3A NUDT19 NUDT4 NUP43 OCIAD1 OPHN1 OSBPL3 OXSR1 PBX2 PCLAF PDIA6 PHF14 PI4KA PIGL PIP4K2A PITX1 PJA2
PKP4 PLA2G12A PLAGL1 PLCD1 PLEKHA5 POLD1 POLH POLK POLR1A POLR2D POLR3A POTEF POU6F2 PPP1R12A PPP1R9B PPP6R1 PRELID2 PRKAR2B PRKD2 PRKN PRPF8 PRR11 PRRC2C PSMD1 PSMD5
PSME4 PTCD3 PTH2R PTK2 PXDN PXMP2 QKI QPRT R3HDM2 RAB10 RAB11FIP1 RAB1A RAB31 RAB40C RAB8B RABGAP1L RAP1A RAPGEF1 RASA2 RASSF1 RBFOX2 RBM14-RBM4 RBM33 RCSD1 RERE
RESF1 REV3L REXO1 RFC4 RHAG RICTOR RILPL1 RLF RNF11 RNF138 RNF149 RNF157 RNF213 RNF24 RNF34 ROCK1 RPL13A RPL27 RPL29 RPLP1 RPN1 RPN2 RPS6KC1 RSL24D1 RTN3
SACK1D SAMD8 SASS6 SATB2 SCAF11 SCLT1 SCMH1 SDCCAG8 SEPTIN6 SERPINA2 SERPINB6 SESN2 SETX SF3A3 SFSWAP SFTPA2 SGMS1 SIK3 SIL1 SINHCAF SIPA1L1 SKIC3 SLA2 SLC11A2 SLC16A1
SLC20A2 SLC25A13 SLC44A5 SLC6A4 SLC6A8 SLC8B1 SLMAP SNRNP70 SNX1 SNX29 SNX4 SORCS1 SPATS2 SPPL2A SPTBN1 SQSTM1 SRFBP1 SRRT ST3GAL2 ST7L ST8SIA6 STIM1 STRBP STXBP5 SUMF1
SUPT16H SUSD1 SYPL1 TAB2 TAF4B TAFA2 TANGO2 TAOK3 TBC1D31 TBCE TDRD3 TET1 TFCP2 TFDP2 TFR2 TFRC THOC2 THRB TIPE1 TLK1 TM7SF3 TMCC1 TMED10 TMEM144 TMEM222
TMEM245 TNFAIP8 TNRC6B TOP6BL TOR1AIP2 TPR TPX2 TRA2A TRAM1 TRAP1 TRAPPC9 TRIM14 TRIP12 TRIT1 TRPC1 TRUB2 TSEN2 TTC1 TTC27 TTF2 TULP4 TUSC3 TXNDC11 TXNDC12 TXNIP
TYW1B UBA6 UBAP2L UBC UBE2G1 UBE2L3 UBE2R2 UBE3C UBR2 UBR5 UBXN7 UIMC1 UNK UQCRH USO1 USP34 USP49 VAPB VGLL4 VPS13A VPS41 VPS72 VPS8 VTI1A WASL
WBP2 WDR33 WDR62 WDR70 WNK1 WWOX XPO1 XPO4 XPR1 XRCC6 YWHAE YWHAQ ZBTB35 ZC3H6 ZCCHC7 ZEB2 ZFAND3 ZFPM2 ZNF41 ZNF573 ZNF609 ZNF7 ZYG11A

Down-regulated or lower (498):
PNN, ANKRD13C, UBR1, BAIAP2L1, YWHAG, TOP3A, SSB, ST6GAL1, SMAP2, GALNT5, ASAP1, DENND4A, MAML3, SCFD1, HOOK3, TRAPPC8, LRPPRC, NPM1, MAST2, FLT1, ITPRID2, CFLAR, BRD4, LIMS1, ZNF718,
RPSA, API5, SPIDR, HIPK3, UBE2K, BNIP3L, PPM1G, ELOF1, PAXBP1, TGFB1, DST, CDC45, PMEPA1, LUZP1, PTGES3, ADAM17, ABCE1, USP9X, SLC25A1, CERS6, PPARGC1B, RPL7, RABGAP1, SMC1A, DDX17,
ZNF791, ARIH1, RAD23A, IL27RA, LCORL, NIBAN1, YES1, KRT8, EMC3, PHACTR4, ZRANB3, RNF10, PICALM, CDR2, UQCRC1, RNF130, CHLSN, EFTUD2, AHI1, P4HA1, OLA1, ATP6V0A2, RPS18, PRCC, MAPK1,
CREBBP, RHOT1, BCOR, RTN4, ACSL4, NFATC2IP, ARHGAP17, CANX, ZNF277, HLCS, RNASEH1, ZC3H3, GGNBP2, OSBPL8, HSP90AA1, NPHP4, PA2G4, PSMA7, SSH2, RFX2, PTPN11, SLC30A9, GPBP1, TMBIM6, RBM26,
NAP1L1, RANBP2, GLRX3, TLN1, PTRH2, MRPS25, LSM12, ELL2, PDPK1, ATP2B4, GP6, PABPC1, ACBD6, DDX18, HSP90AB1, RPS5, SNX14, LUC7L, ERICH1, RPLP0, FASTKD1, BLM, DYNC1H1, UBAC2, FER,
HMGCL, LAPTM4B, P4HB, CDK17, HOMER2, SLTM, ANK3, AKAP10, ZNF148, CLASP2, HEATR1, GPCPD1, CEP170, GALNT2, FBXO11, SPRED1, PLCL1, ZBTB11, IL10RB, SSX2IP, BLTP2, GLUL, SLC7A11, ADARB1, NCAPD2,
SREBF2, CFAP161, MYB, RHOH, ZNF318, ZNF644, ARID4B, USP15, SET, MARCHF3, KDELR2, LAMP2, TOMM20, TGFBR3, RPRD1A, SND1, MGAT5, P2RX1, FOXRED2, SSR4, CLCN7, PPP2R2D, CBL, GLYR1, TRIM44,
WRN, ASPH, CHCHD3, YIPF4, NCALD, OGDH, OS9, PTGFRN, RUNX1, TNPO2, SLC30A6, TNKS, RCC1, RPS3, PRMT3, SMARCA4, ADCY7, TAF2, STK24, GLG1, SSBP3, HSP90B1, CAPN2, PDSS2, ESYT2,
ARID3A, TNIK, B2M, DNAJC6, DCTN2, AGPAT5, OGA, BCAT1, FCHO2, LRIF1, HSPA5, USP14, LIMD1, RAD9A, UNC13D, RPL38, TET3, CTSH, NBEAL1, FBXL20, IMMP2L, REXO4, NUP107, SOS1, TASOR2,
RPL23A, KIDINS220, SAMSN1, HMGCS1, ZNF789, KMT2C, ATP6V1E1, DNAJC8, FAM120A, CENPC, BOD1L1, SAR1B, TIMELESS, RUNDC1, HP1BP3, LBR, ATF6, ZNF586, MRTFA, RPS6KA5, MYO1D, FASN, PDE4D, KTN1, QRICH1,
AHCTF1, CLSTN1, WWC2, SLC6A6, USP24, SEC16A, PSMD14, CD59, MYDGF, NFATC3, CYRIB, VASP, ARRB1, DBN1, FGF13, ANKRD11, EZH1, RPL35A, DARS1, VCL, GATAD2B, HOMER1, NUFIP2, AFF4, RPL7A,
VTA1, OTUD4, STAU2, SETD2, HERC2, MIA3, PPA2, KNOP1, GOLGA4, TP53BP1, GFOD1, NR2C1, NPC1, KLHL13, TGFBR1, CALR, SQLE, NDUFS4, ARHGAP6, NUP155, HPCAL1, PUS7, CDC14A, ZRANB2, RDX,
MKLN1, MVD, CUL1, SMAD5, RC3H2, PRMT5, KCTD20, MYL6, LRP12, RBM28, NUP205, MBD4, RPL27A, PPP2R5C, ARIH2, NOL9, LNPK, ANGPT1, MAP3K20, PRKDC, INTS7, KLHDC4, ACSS2, INSIG1, CASS4,
RAI1, PPP6R2, TCF12, DENND1A, SMARCC1, TMEM165, AHDC1, BMAL2, RRAS2, ENO1, PTPRB, ZKSCAN1, RBBP6, TRAPPC12, STT3A, XRCC5, MDC1, PRKCSH, ECI1, MLXIP, TAF15, PRDX2, FLNA, COTL1, KIAA0513,
ATXN7L1, LSG1, SLC38A1, XPNPEP1, DCP1A, AK1, LRRFIP1, EWSR1, FRRS1, RBM20, INPP4A, FAR1, FAF1, SH2B3, TAB3, MSN, UGGT2, GNAS, DIP2B, IGF1R, PCMTD1, ETV6, ACAP2, KIAA1328, PDPR,
BICRAL, UBE2D3, CMTM4, PELI1, SERINC5, TM9SF2, MYO1E, PMPCA, OSBPL6, LMAN1, SENP6, PTPN2, FAM171A1, RMI1, ASH1L, SEC13, EPRS1, VIM, RNF216, POMP, EIF3I, USP47, UBP1, PIP5K1A, PTBP2,
IDI1, TTC7B, ATP13A3, NLN, GBE1, LDLRAD3, FYTTD1, VARS1, TOP2B, LMBR1, NR6A1, SUPT3H, SLC2A3, EGLN1, ANAPC5, NDUFAF6, ARHGAP5, RMDN3, SLC25A12, CD58, NPTN, VAV1, SUZ12, UBE2J2, DIAPH1,
NUP153, PACS1, TYW1, RMND5B, TSG101, DHX15, CDC25C, TIMP1, SLC39A11, GTF3C4, GALNTL6, NUSAP1, ARL15, PTPN1, PHTF1, ACACA, LYPLA1, CS, ADGRB3, LDLR, ZYG11B, MBD5, PLEC, SEMA4B, TRIM24,
SDHAF3, DNAJC5, UBE2D2, HDLBP, THADA, METTL2A, MLLT6, MYLIP, SCD, SPOP, RPL7L1, FLNB, RARS2, MEIS2, ZMYND8, PCSK7, TCF7L2, DLG5, FAM117A, SCN9A, APLP2, PRKCA, GPHN, UBXN2A, SETD5,
PLOD1, CALN1, SMYD3, ARHGAP21, STON2, METAP1, ZNF782, JARID2, NCOA3, STIP1, RPRD1B, MDN1, PKM, VHL, RPS16, NRAS, CDCA2, VPS45, GSK3B, ADAT2, RHOBTB3, MDH2, UBN1
